# CPC019 VCAP 6H-BRD-K68038686-10.0

Organism: Homo sapiens
Source: Enrichr library LINCS L1000 Chem Pert
Set type: genes differentially expressed after treatment with a drug or compound
Resource: https://clue.io/

Up-regulated or higher (40):
CASP8, JUN, DDX19A, EP400, TRIM13, C5, CA12, DSG2, CCHCR1, RNASEH2A, RBM15B, DNAH9, DYNC2LI1, NAXD, SLC30A10, RPA2, FAM234B, CCL25, EDEM2, ITGB4, ARHGAP28, ECEL1, NOTCH1, STX1A, ENSA,
CLPP, GNAT1, GUF1, ASRGL1, ALDH7A1, MNAT1, BATF, RRP8, PLXNB1, CBLL1, CPA4, COTL1, GRID2, ADH5, CD33

Down-regulated or lower (11):
- EPHX2 (epoxide hydrolase 2)
- ARHGAP25 (Rho GTPase activating protein 25)
- HSPA13 (heat shock protein family A (Hsp70) member 13)
- KPNA6 (karyopherin subunit alpha 6)
- TRAM2 (translocation associated membrane protein 2)
- ACOX1 (acyl-CoA oxidase 1)
- ADAMTS7 (ADAM metallopeptidase with thrombospondin type 1 motif 7)
- COMMD8 (COMM domain containing 8)
- MLEC (malectin)
- CACNA1I (calcium voltage-gated channel subunit alpha1 I)
- DPY19L2P2 (DPY19L2 pseudogene 2)
